# Non polyglutammine polyalanine diseases, PMC3303744 (Table3)

Organism: Homo sapiens
Source: Enrichr library Table Mining of CRISPR Studies
Set type: hits from tables of published CRISPR screens

Genes (10):
- AFF2 (ALF transcription elongation factor 2)
- ATXN10 (ataxin 10)
- ATXN8OS (ATXN8 opposite strand lncRNA)
- CNBP (CCHC-type zinc finger nucleic acid binding protein)
- CSTB (cystatin B)
- DMPK (DM1 protein kinase)
- FMR1 (fragile X messenger ribonucleoprotein 1)
- FXN (frataxin)
- JPH3 (junctophilin 3)
- PPP2R2B (protein phosphatase 2 regulatory subunit Bbeta)

Study: PMC3303744
